# AZD-8055_A-172

Organism: Homo sapiens
Source: Harmonizome dataset Tahoe Therapeutics Tahoe 100M Perturbation Atlas
Set type: drug perturbation
Association: gene-drug perturbation associations by differential expression of gene following drug perturbation
Measurement: gene expression by RNA-seq

AZD-8055 perturbation in A-172 cell line (Tahoe Therapeutics)

Increased expression (100):
TRIO, PALM2AKAP2, SLC39A11, CDH13, KCNMA1, CSTB, PODXL, PBX3, ABL2, HDAC9, IGFN1, NAV2, MDM2, RHOBTB3, ABCA1, GBE1, RND3, NAV1, NDRG1, MSI2, ANO6, TFPI, SPTBN1, HIVEP2, RPS6KA2,
MACF1, SEMA5A, ZEB1, CCND1, DGKG, HS3ST3A1, SQSTM1, ANKRD11, CENPF, FNIP1, CEP170, AKAP12, FRMD4A, EGFR, AHNAK, SIPA1L3, EFNA5, DSG2, HERC4, PPFIBP1, ETS1, SDCCAG8, ITGA3, DOCK5, APP,
COPA, PRKAG2, JMJD1C, PTPN14, AHNAK2, LAMC1, MSANTD3, DIP2C, IGF2BP2, RABGEF1, DOCK9, LIMS1, BACE2, MSN, NPC1, BHLHE40, FBXL7, MMP12, NEDD4, IL1RAPL1, GOLGB1, GOLGA4, DST, CD109, TM4SF19,
MAP4K4, ASPH, AKT3, RAB7A, BNIP3L, KLF6, RASSF8, ERBIN, ITGA2, AUTS2, ZMYND8, GJA1, KCNQ5, MYO9B, MAPKAP1, FSTL1, MCTP1, GPC6, LRRFIP1, NR3C1, MYOF, CRYM, CD59, TRAM2, SMG1

Decreased expression (100):
- TMSB10 (thymosin beta 10)
- GAPDH (glyceraldehyde-3-phosphate dehydrogenase)
- IGFBP3 (insulin like growth factor binding protein 3)
- PLAT (plasminogen activator, tissue type)
- COL8A1 (collagen type VIII alpha 1 chain)
- FBN1 (fibrillin 1)
- VIM (vimentin)
- HLA-B (major histocompatibility complex, class I, B)
- HSPA5 (heat shock protein family A (Hsp70) member 5)
- COL1A2 (collagen type I alpha 2 chain)
- DLG1 (discs large MAGUK scaffold protein 1)
- CACNA2D3 (calcium voltage-gated channel auxiliary subunit alpha2delta 3)
- MT2A (metallothionein 2A)
- PTMA (prothymosin alpha)
- SERPINE1 (serpin family E member 1)
- IFITM3 (interferon induced transmembrane protein 3)
- SAMD9 (sterile alpha motif domain containing 9)
- B2M (beta-2-microglobulin)
- CAVIN1 (caveolae associated protein 1)
- MX2 (MX dynamin like GTPase 2)
- S100A10 (S100 calcium binding protein A10)
- HSP90AA1 (heat shock protein 90 alpha family class A member 1)
- IFI6 (interferon alpha inducible protein 6)
- PSD3 (pleckstrin and Sec7 domain containing 3)
- SLC8A1 (solute carrier family 8 member A1)
- LOX (lysyl oxidase)
- IFITM1 (interferon induced transmembrane protein 1)
- COL3A1 (collagen type III alpha 1 chain)
- POTEF (POTE ankyrin domain family member F)
- DCLK2 (doublecortin like kinase 2)
- PKM (pyruvate kinase M1/2)
- HLA-C (major histocompatibility complex, class I, C)
- SUCNR1 (succinate receptor 1)
- DKK1 (dickkopf Wnt signaling pathway inhibitor 1)
- IFIH1 (interferon induced with helicase C domain 1)
- PGK1 (phosphoglycerate kinase 1)
- MEIS2 (Meis homeobox 2)
- STAT1 (signal transducer and activator of transcription 1)
- TPT1 (tumor protein, translationally-controlled 1)
- CALM1 (calmodulin 1)
- ISG15 (ISG15 ubiquitin like modifier)
- DPYSL3 (dihydropyrimidinase like 3)
- FN1 (fibronectin 1)
- PARP14 (poly(ADP-ribose) polymerase family member 14)
- EIF2AK2 (eukaryotic translation initiation factor 2 alpha kinase 2)
- SCD (stearoyl-CoA desaturase)
- TUBB4B (tubulin beta 4B class IVb)
- ERRFI1 (ERBB receptor feedback inhibitor 1)
- RPS19 (ribosomal protein S19)
- PRSS23 (serine protease 23)
- TAX1BP1 (Tax1 binding protein 1)
- LOC112694756 (uncharaterized LOC112694756)
- TRIM56 (tripartite motif containing 56)
- CKAP4 (cytoskeleton associated protein 4)
- P4HA2 (prolyl 4-hydroxylase subunit alpha 2)
- DDX60L (DExD/H-box 60 like)
- ACTN4 (actinin alpha 4)
- RSAD2 (radical S-adenosyl methionine domain containing 2)
- LGALS1 (galectin 1)
- SERPINE2 (serpin family E member 2)
- SAMD9L (sterile alpha motif domain containing 9 like)
- HIVEP3 (HIVEP zinc finger 3)
- TENT5A (terminal nucleotidyltransferase 5A)
- HSPB1 (heat shock protein family B (small) member 1)
- ARL4C (ARF like GTPase 4C)
- NPR2 (natriuretic peptide receptor 2)
- CD44 (CD44 molecule (IN blood group))
- WARS1 (tryptophanyl-tRNA synthetase 1)
- NHS (NHS actin remodeling regulator)
- TUBB (tubulin beta class I)
- RIGI (RNA sensor RIG-I)
- HLA-E (major histocompatibility complex, class I, E)
- S100A6 (S100 calcium binding protein A6)
- CD99 (CD99 molecule (Xg blood group))
- KRT18 (keratin 18)
- DIRAS3 (DIRAS family GTPase 3)
- RPL35A (ribosomal protein L35a)
- ARL15 (ARF like GTPase 15)
- TRIM22 (tripartite motif containing 22)
- ABCC4 (ATP binding cassette subfamily C member 4 (PEL blood group))
- DCBLD2 (discoidin, CUB and LCCL domain containing 2)
- TMOD1 (tropomodulin 1)
- CALR (calreticulin)
- SEPTIN7 (septin 7)
- BSG (basigin (Ok blood group))
- CDH2 (cadherin 2)
- ID1 (inhibitor of DNA binding 1)
- TXNIP (thioredoxin interacting protein)
- FTH1 (ferritin heavy chain 1)
- ANXA2 (annexin A2)
- SAMHD1 (SAM and HD domain containing deoxynucleoside triphosphate triphosphohydrolase 1)
- FAM162A (family with sequence similarity 162 member A)
- PMP22 (peripheral myelin protein 22)
- GNB4 (G protein subunit beta 4)
- TRIM5 (tripartite motif containing 5)
- IFI44 (interferon induced protein 44)
- GARS1 (glycyl-tRNA synthetase 1)
- ADAR (adenosine deaminase RNA specific)
- NAP1L1 (nucleosome assembly protein 1 like 1)
- TUBA1B (tubulin alpha 1b)
